CPC017 SKB 24H-digoxin-10.0
Homo sapiens, Enrichr library LINCS L1000 Chem Pert

Set type: genes differentially expressed after treatment with a drug or compound
Resource: https://clue.io/

Up-regulated or higher (136):
A2M, A4GALT, AAK1, ABI2, ACVRL1, AGO2, AHNAK, ALDH3A1, ALDH3A2, ANKRD36BP2, ANXA11, AP1S1, APOO, APOOL, AQP1, ARG2, ARHGAP12, ARHGDIA, ATP2B2, ATP5PF, B4GALT4, BAHCC1, BRCA2, BTN2A2, CACNA1D,
CACNA1G, CALD1, CASP6, CCL25, CCND2, CD86, CD8A, CD8B, CDK4, CEP104, CISD1, CLCNKB, CNPPD1, COL6A3, CRB1, CRKL, CYP2R1, DDX60, DEFB126, DICER1, DIPK2B, DNAAF2, DNAJC24, DTL, DTNB,
DYNC1LI1, DYSF, ELAVL1, ELF5, EMC7, EMILIN1, EN1, ERAP1, ERBB3, FAM184A, FBXL12, FBXO24, FKBP1A, FN1, GNL3L, GPR22, GPRASP3, GUCY1B1, HNRNPA3, HTATSF1, IGHM, IL15, IPO13, IREB2, ITGA2B,
ITGB5, ITGB6, ITIH4, JUN, KCNJ12, KCNMA1, KCNS3, KERA, KIF18B, KLHL26, KRT4, L1CAM, LAMB1, LAX1, LDLRAP1, LHCGR, LIMCH1, LOC100170939, LPAL2, LY75, MACF1, MAP3K7, MBNL1, NABP1, NFE2L2,
NOC2L, NOS3, NR0B1, NREP, OAT, OPLAH, P4HTM, PAPPA2, PDLIM4, PHKA2, PKLR, PLSCR2, PLXNA1, PODNL1, PSORS1C2, PTK2B, RAD50, REG1CP, RFX1, RHOV, RNASEH2A, RPAP1, SERPINA6, SLC29A1, SLC35A1,
SLC38A7, SPIDR, SUV39H1, TCP10L3, TNK2, TNPO2, WNT7A, WSB2, XPO7, ZC3H7B, ZNF329

Down-regulated or lower (120):
FLJ21369, CEP83, MTCL1, CHD7, CREB1, CRYGC, FBXL6, PLK1, CYLD, CEACAM6, RAE1, CEBPA, AKAP1, HHLA1, CD55, CACNB1, JMJD7, DUSP22, ARHGAP25, DBP, LINC00472, ASGR2, DCC, AP3D1, GFPT1,
NRIP1, IFT122, EMC8, ARHGAP26, NUP133, DECR2, BIRC3, CEP97, CARHSP1, DAPK1, BEGAIN, MVB12B, COPS7B, BLVRA, ERBB2, CASQ2, DCK, CRYGA, PYCR3, TSC22D3, COX5A, FZD4, BRCA2, KDSR, SOCS2,
CSPG4, ASAP3, DNAH2, ABCA2, CALCRL, ACSL3, HLA-DQB2, CORO1A, DNAJC22, IL6, DIO3, HOXC10, ACSBG1, INPP4B, ASAH1, SNHG20, ZMYM2, CASKIN2, CTSZ, APOBEC3G, DYNC2LI1, CHRNG, BICRAL, CRIPT, CSTF1,
EML3, CDH4, APOC4, BID, ADCY1, CASP2, CARTPT, COCH, DCAF6, CTSS, BCR, CPSF1, DENR, KIT, CSNK2A1, OXSM, CDKL3, HSD17B11, SHB, CCDC40, ACTR1A, RAB27A, CGREF1, FIS1, AKAP10,
FMO6P, RRP8, CHIC2, DYRK2, ADD3, CEACAM5, EVA1B, HMOX2, BLK, ADO, CD24, DDOST, LINC00574, SRC, ARNT2, CLXN, TCERG1, EPRS1, EMP1, BRD4
